# BRD-K59772014

Organism: Homo sapiens
Source: Harmonizome dataset LINCS L1000 CMAP Chemical Perturbation Consensus Signatures
Set type: small molecule perturbation
Association: gene-small molecule associations by differential expression of gene following small molecule perturbation
Measurement: gene expression by L1000 assay

Increased expression (259):
CLCN5, TRADD, NLGN1, BDNF, MAGI2, LYRM1, TEAD1, LAMC3, COQ7, RPL23AP7, GDNF, DET1, CPA4, FLCN, SNRPN, ZBTB24, CDADC1, ANOS1, PHAF1, PNMT, OCEL1, KRT34, LPAR1, CTSC, CHEK2,
SLC5A1, ATP8B4, TBX3, KIF16B, BDKRB1, DRAM1, SMURF2, SCIN, RET, ADCYAP1R1, ZNF639, CSRP2, POP5, SUB1, CXCL14, SLC35D2, WRNIP1, C1QA, RARRES1, FOXF1, H2BC3, AMD1, HFE, FAT1, RPL23AP32,
NRXN1, VPS9D1, DNAJB14, WDR25, ZNF23, GRIA3, HEXA-AS1, CRIP1, STAB1, ASPSCR1, CDKL1, APRT, AGRP, POGLUT1, THAP10, PIK3IP1, AKR7A2, MRPS11, TOX, DSN1, KXD1, FBN2, ADAT1, ICAM1, FCGBP,
CHP2, TFB1M, SLC13A1, IFT27, BMP2K, ADGRL3, MBTD1, PDGFD, SCN1A, KRT33B, LAGE3, DTNA, POLE2, ARHGAP21, QTGAL, ESRRB, ZNF362, SLC22A6, TBC1D15, PDZK1IP1, SLC25A12, SLC5A12, CENPX, FGF2, LIFR,
NPHS1, MICAL1, FHIT, NR2F1, TYROBP, SMUG1, RBL1, TAS2R9, NXT2, SLC24A1, GEMIN8, SNX29, LOC202181, CCDC82, KRT1, FAM204A, ZFP2, ZNF484, CYP17A1, LYZ, GALC, FBXW4P1, HS3ST3B1, ACSF2, NRIP2,
SLC28A2, ETV3, THSD7A, RFTN1, SLC12A3, NAT8B, HEATR3, FBLN5, BAG5, PRPS2, CHAD, IKBKE, NOC3L, STXBP2, SSR2, ADAP2, FAM186A, PARG, RBM28, PDE12, TMEM51, SYNM, LRRC17, ESR2, CRACDL,
KAZALD1, ZSCAN5A, NUP43, C1QB, DGCR6L, MINAR1, LRP2, VAMP8, SPATA6, LACTB2, NME6, METTL9, H2BC14, LUZP2, FAM114A1, DCAF17, PKDREJ, H1-5, F2RL2, IL1B, IL11RA, H1-0, WWC1, MFSD11, EMCN,
OR2B2, NEURL1, PAMR1, CPED1, LYL1, NDUFAF7, ZBED8, OLAH, DMBT1, CD63, ADAMTS8, TRMT2B, NDNF, APAF1, FPGT, STEEP1, LRRC37A3, SBSPON, KCNK12, MTHFD2, RHOQ, PHC3, ATP1A2, BCAS1, ABCB1,
PLA2G4A, CREBL2, CDKL3, RMND1, ASTN2, H2AC13, ANAPC13, IPPK, TRIM9, LOC100130331, SCNN1B, DDC, KCNJ3, PCLO, CILK1, HSD17B11, VEZT, ATP6V0E2, WDR45B, LRIG2, MKLN1, SLC22A11, H2AZ1, NAIP, SEC22A,
ADTRP, CCL2, P2RY14, HSPA12A, ARHGAP12, WFDC1, EN2, PPP1R9A, VSIG10, SLC4A4, CA4, BBS10, ZIC4, H2AC8, TMEM165, STAG1, CROCCP2, RANBP17, TEX13A, RAB8A, CFAP46, MANBA, CETN2, EIF4E, SLC22A2,
HSD17B7, CHST5, TRPC3, DHRS7, KRT33A, PLGRKT, KARS1, LMAN1L, GOLGA6A

Decreased expression (235):
ZNF395, HSP90B2P, ZC3H13, GLI3, CYP2C9, PBRM1, ITGB5, SNED1, NCOA3, SAMD9, PLPPR2, ZBTB18, COPS8, CYP2E1, STK25, CYP2D7, COMP, F5, F2, GMEB1, C8B, ELK1, LTA, DCAF15, IGFBP2,
PRRC2A, SERPINA10, PSMD5, CPSF1, RPAP1, ZNF106, CKAP5, THEMIS2, PAK4, SSBP3, NDUFV2, KIFC1, FNBP1, GABPB1, CES1, KDM1A, HSD17B1, BAAT, ZFTRAF1, TET3, ESD, RAD54L2, ATP2B2, NT5E, ESPL1,
SYMPK, GYS2, CD70, FOXO1, SOX4, CSDE1, GRP, PROSER1, GCNT1, CDK9, SLC35C1, TDO2, PHF10, TACR3, COL10A1, GLDC, SLC38A4, TP73, CBX6, VSNL1, CPSF7, ASF1B, HAO1, HSP90AB1, DAG1,
CAPN10, MTREX, GTF3C5, CCNL2, HGD, ROCK1, TM9SF2, MTDH, HNRNPUL2, PRKACA, CAMSAP1, KLC2, IRF4, SLC35D1, MAT1A, TMBIM1, DKKL1, MS4A1, PITPNM1, INTS8, PLXNB1, RPL7A, MKI67, EIF4G1, CSK,
RGS14, HAL, RXRA, CUL3, HSF1, SMC4, BLMH, APOA1, CBL, PYGB, SEC14L1, TRIP12, HSPB7, EXTL3, MBD2, C8A, AGL, NOC2L, GPSM2, ORC2, TEAD3, ARL4D, AFG2B, HNRNPA0, PON1,
DRC11, ESRRA, ITIH1, NR1I2, CSNK2B, STK17B, TRIM26, TRIM25, ENO3, FH, CTSD, IVNS1ABP, LEFTY1, ZFAND3, UBR5, ZC3H3, GPR35, APOF, KDM2A, YWHAZ, RAB3D, BDH1, NDST1, TNPO2, BMX,
KPNA3, ARID3B, KAT6A, DBN1, TUBB2A, RDH16, ANGPTL3, PGM1, BICRA, PURA, RABGAP1, AGXT, ARID3A, GRHL2, CCT3, RPS10, BAK1, FEZ1, GIGYF2, RCC1, VCP, CLPTM1, CLASP1, PIAS3, TUBG1,
PADI1, SBF1, CTRL, F7, MYO1D, CBS, BMP10, CCL16, SERPINC1, PIK3R4, SLC9D1, WDR91, PLEKHM2, RAB2A, MARK2, SUSD6, BAG6, WASHC5, CERS2, RPL29, PDE4DIP, GNL2, UBE2S, DLX5, NDUFA10,
SF3B4, BLTP2, PER2, MGAT1, ABCB4, PAX9, BICRAL, SH2D2A, ADH1A, STX1A, ZIM2, TRAF4, SUPT6H, CHST1, MAPK1IP1L, CAB39, HDLBP, PLK1, ZBTB7B, MCC, VARS1, KMT2A, PIK3R2, NRDC, DGCR11,
ITIH2, RPL19, NUP133, CDK5RAP2, KLK11, PLXNA3, FBXO46, API5, PRG4, CAMKV
